CPC020 HT29 6H-BRD-K52522949-10.0
Homo sapiens, Enrichr library LINCS L1000 Chem Pert

Set type: genes differentially expressed after treatment with a drug or compound
Resource: https://clue.io/

Up-regulated or higher (125):
HNRNPH2, ANGPTL4, DECR2, BABAM2, TRIM2, LIMCH1, MIA2, C1orf35, IKBKB, MEAK7, DYNC1LI2, CAPN9, GTF2H3, TAF7L, NEU2, AKR1C2, ALDH7A1, CLU, CCNA1, PROS1, CXCR5, IL17RC, NPR1, TEF, EMG1,
BTF3P11, DTX2, FOXC2, ATP6V0E1, KIT, PLS1, ATXN2L, CA12, NPTN, CCDC144A, MELK, CHRDL1, CEP68, CPN2, AKAP10, ADH5, CASQ2, FGF8, AOC3, PATJ, AKAP9, AKR1C3, COCH, FAH, ENSA,
FBXO24, ETF1, PTPRC, CD3E, HSPH1, ZNF451, APOE, DST, GHR, CLDN15, DAPK1, NAXD, BIRC2, ITCH, ALDH1B1, AIRIM, ATF5, PRY, IMP4, PLPBP, VCAM1, CEP85, WASHC3, CCNA2, DSG2,
HAB1, FERMT2, BAP1, P2RY2, BNIP3, IDH3B, ZNF586, DNASE1L3, ALAS1, CTNNA1, HTR5A, TAF9B, COPZ2, CDO1, ACOX1, AP2B1, APBA1, BAX, CRH, ARIH1, COPS7B, SORBS1, CRISP1, AVEN, NRF1,
IGHM, PRCP, ATP6V1G1, ARHGAP28, RADX, COPS8, ETV2, DICER1, RELB, TJP1, NOTCH1, CCKBR, JMJD7, FBXL14, TEDC2, PTPN21, KDM6A, FAM182B, CDS2, PAGR1, TBC1D1, GADD45A, EIF3A, AKAP1, AHCYL2

Down-regulated or lower (79):
CDC42EP2, PRR15L, ZSCAN12, SH3BP5, TMCO1, FEV, ABHD17A, TUBB6, DMAC2L, PCM1, ZNHIT3, AKR7A3, AASDHPPT, TSPAN6, NUSAP1, FXYD7, RRP1B, DAXX, STAT5B, HLA-DRA, RECK, HFE, CISD1, ZNF79, CD6,
GBX1, ADCY1, ZSCAN16, HMG20B, CDK5RAP3, ASGR1, DOK2, CCNH, LIPA, RAC2, ZNHIT6, ARHGAP26, ARHGAP25, BEX4, OR1A1, GPR137, ZNF783, BBS4, HILPDA, AURKA, ADH7, SMNDC1, RFX5, TNPO2, CASP3,
FGFR2, ZYX, FBXO28, ELAVL1, CROCC, JMJD6, ZNHIT2, CSPG5, KHDC4, CDC14A, METRN, AKR1C1, CDH4, NUS1P3, EPO, FBN1, OR7C1, MNAT1, DPP6, CDKN1C, NIPSNAP1, ALX3, USP14, BMP1, BAHCC1,
CRYZ, TRIB1, CEP57, CADM4
